Gene set: CPC013 VCAP 6H-BRD-K87909389-10.0
Species: Homo sapiens
Database: Enrichr library LINCS L1000 Chem Pert
Set type: genes differentially expressed after treatment with a drug or compound
Resource: https://clue.io/

Up-regulated or higher (113):
IL27RA, EHMT1, NEU2, CCND2, COCH, CIZ1, BCLAF1, CEP135, ZFAND5, CD40, MTMR7, CLTA, TMPRSS3, ICA1, A4GALT, SIGLEC8, NRP1, PVR, IDH3A, ZKSCAN4, HFE, PVALB, PTPRC, SULT1E1, CACNB2,
HACL2, CACYBP, TGFBR2, STUM, BLTP1, ADAMTS8, MAP2K2, TM4SF1, IFNW1, LEPR, MACO1, C1QA, SEC63, NR2E3, ARHGAP19, PLIN3, AKIRIN2-AS1, APIP, ZC3H7B, NBR1, RBCK1, DKK3, ADD3, TBXA2R, CEP104,
ICAM2, DPYSL4, CAPN10, PRKX, INPP5D, ADAM17, IL17RC, NR0B1, BBIP1, LTBP4, KDM4A, FKBP1A, RAB11FIP2, IL22RA1, QKI, MT1G, TMEM161A, SRCAP, SIRT3, SPICE1, EPS8L1, BEX4, TOX4, ARHGAP12, IGFALS,
ADAT1, CLOCK, PPP2R5D, KNG1, MEIS3P1, KIF17, NPHS1, XK, CDO1, CLCNKB, P2RY14, ACAA2, CEP97, PTBP2, ZNF10, TGM2, COPZ1, GPRASP3, NTRK2, NPR2, MDN1, ITPR1, LRP3, TNFRSF11B, PTMA,
CTRB2, LGR4, GLO1, P2RY2, DHX38, EPCAM, CLEC16A, PRKCI, CAD, ITGBL1, NCR3, DIMT1, CNOT7

Down-regulated or lower (123):
- CIAO3 (cytosolic iron-sulfur assembly component 3)
- DSG2 (desmoglein 2)
- DHRS2 (dehydrogenase/reductase 2)
- ETS2 (ETS proto-oncogene 2, transcription factor)
- DPYS (dihydropyrimidinase)
- ESS2 (ess-2 spliceosome associated protein)
- ASH1L (ASH1 like histone lysine methyltransferase)
- HNRNPH2 (heterogeneous nuclear ribonucleoprotein H2)
- SCP2 (sterol carrier protein 2)
- CDC14B (cell division cycle 14B)
- PARP1 (poly(ADP-ribose) polymerase 1)
- CLCN7 (Cl-/H+ antiporter 7)
- BMP1 (bone morphogenetic protein 1)
- PVRIG (PVR related immunoglobulin domain containing)
- PLCB3 (phospholipase C beta 3)
- TIMP2 (TIMP metallopeptidase inhibitor 2)
- CREB3L1 (cAMP responsive element binding protein 3 like 1)
- RPL39L (ribosomal protein L39 like)
- ANXA11 (annexin A11)
- COL8A1 (collagen type VIII alpha 1 chain)
- BRCA2 (BRCA2 DNA repair associated)
- B4GALT7 (beta-1,4-galactosyltransferase 7)
- SDHAF3 (succinate dehydrogenase complex assembly factor 3)
- CA7 (carbonic anhydrase 7)
- GPR65 (G protein-coupled receptor 65)
- EEF1D (eukaryotic translation elongation factor 1 delta)
- ADAM5 (ADAM metallopeptidase domain 5 (pseudogene))
- NAXD (NAD(P)HX dehydratase)
- COBL (cordon-bleu WH2 repeat protein)
- PSMC6 (proteasome 26S subunit, ATPase 6)
- COPB2 (coat protein complex I subunit beta 2)
- OXA1L (OXA1L mitochondrial inner membrane insertase)
- PTPRK (protein tyrosine phosphatase receptor type K)
- CCHCR1 (coiled-coil alpha-helical rod protein 1)
- FN1 (fibronectin 1)
- PAK6 (p21 (RAC1) activated kinase 6)
- TMEM259 (transmembrane protein 259)
- LINC01565 (long independently transcribed non-coding RNA 1565)
- KAT6A (lysine acetyltransferase 6A)
- PSMD2 (proteasome 26S subunit ubiquitin receptor, non-ATPase 2)
- CNTLN (centlein)
- MNAT1 (MNAT1 component of CDK activating kinase)
- ENPP1 (ectonucleotide pyrophosphatase/phosphodiesterase 1)
- APOC4 (apolipoprotein C4)
- ATP6V1C1 (ATPase H+ transporting V1 subunit C1)
- ARHGAP28 (Rho GTPase activating protein 28)
- ABLIM1 (actin binding LIM protein 1)
- EED (embryonic ectoderm development)
- ATP7A (ATPase copper transporting alpha)
- HFE (homeostatic iron regulator)
- MAPKAPK2 (MAPK activated protein kinase 2)
- DPYD (dihydropyrimidine dehydrogenase)
- EML3 (EMAP like 3)
- ARPC2 (actin related protein 2/3 complex subunit 2)
- ETNK2 (ethanolamine kinase 2)
- CRHR2 (corticotropin releasing hormone receptor 2)
- CCND3 (cyclin D3)
- ATXN7L1 (ataxin 7 like 1)
- C8A (complement C8 alpha chain)
- ASIC3 (acid sensing ion channel subunit 3)
- SOCS2 (suppressor of cytokine signaling 2)
- ASGR2 (asialoglycoprotein receptor 2)
- GRB10 (growth factor receptor bound protein 10)
- TUBB6 (tubulin beta 6 class V)
- FGFR1 (fibroblast growth factor receptor 1)
- RAI14 (retinoic acid induced 14)
- CASP3 (caspase 3)
- ICAM3 (intercellular adhesion molecule 3)
- CDSN (corneodesmosin)
- ICAM1 (intercellular adhesion molecule 1)
- CLP1 (cleavage factor polyribonucleotide kinase subunit 1)
- UTP25 (UTP25 small subunit processome component)
- TMEM74B (transmembrane protein 74B)
- PAX8 (paired box 8)
- CALM1 (calmodulin 1)
- CA12 (carbonic anhydrase 12)
- MTFR1 (mitochondrial fission regulator 1)
- KIFBP (kinesin family binding protein)
- ASGR1 (asialoglycoprotein receptor 1)
- CAMKK2 (calcium/calmodulin dependent protein kinase kinase 2)
- DAG1 (dystroglycan 1)
- SDHB (succinate dehydrogenase complex iron sulfur subunit B)
- OPLAH (5-oxoprolinase, ATP-hydrolysing)
- EIF5B (eukaryotic translation initiation factor 5B)
- CPNE1 (copine 1)
- ZNF862 (zinc finger protein 862)
- YJU2 (YJU2 splicing factor homolog)
- IQGAP1 (IQ motif containing GTPase activating protein 1)
- HECW1 (HECT, C2 and WW domain containing E3 ubiquitin protein ligase 1)
- METRN (meteorin, glial cell differentiation regulator)
- CRK (CRK proto-oncogene, adaptor protein)
- DEGS1 (delta 4-desaturase, sphingolipid 1)
- HEG1 (heart development protein with EGF like domains 1)
- ARID5B (AT-rich interaction domain 5B)
- CHMP6 (charged multivesicular body protein 6)
- BAD (BCL2 associated agonist of cell death)
- DCP1A (decapping mRNA 1A)
- JADE2 (jade family PHD finger 2)
- BTC (betacellulin)
- NGRN (neugrin, neurite outgrowth associated)
- CHIC2 (cysteine rich hydrophobic domain 2)
- DOK4 (docking protein 4)
- ALDH4A1 (aldehyde dehydrogenase 4 family member A1)
- RAB27A (RAB27A, member RAS oncogene family)
- TPD52L2 (TPD52 like 2)
- TMCO1 (transmembrane and coiled-coil domains 1)
- FBN1 (fibrillin 1)
- ATOX1 (antioxidant 1 copper chaperone)
- ASMT (acetylserotonin O-methyltransferase)
- ATG9A (autophagy related 9A)
- DVL3 (dishevelled segment polarity protein 3)
- AMZ2 (archaelysin family metallopeptidase 2)
- DUS1L (dihydrouridine synthase 1 like)
- CNOT4 (CCR4-NOT transcription complex subunit 4)
- C1GALT1 (core 1 synthase, glycoprotein-N-acetylgalactosamine 3-beta-galactosyltransferase 1)
- ABCF1 (ATP binding cassette subfamily F member 1)
- CROCC (ciliary rootlet coiled-coil, rootletin)
- EIF4E2 (eukaryotic translation initiation factor 4E family member 2)
- FAP (fibroblast activation protein alpha)
- HAUS6 (HAUS augmin like complex subunit 6)
- CRISP3 (cysteine rich secretory protein 3)
- C2CD2 (C2 calcium dependent domain containing 2)
- ADAMTS12 (ADAM metallopeptidase with thrombospondin type 1 motif 12)
